# CPC002 HCC515 6H-u-0126-10.0

Organism: Homo sapiens
Source: Enrichr library LINCS L1000 Chem Pert
Set type: genes differentially expressed after treatment with a drug or compound
Resource: https://clue.io/

Up-regulated or higher (55):
ABR, ADA, AMDHD2, APOA1, APOBEC3G, ASB4, BIN3, BLK, CBLL1, CCDC25, CCHCR1, CCKBR, CCND2, CDC14B, CELF3, CES2, CLN5, COQ8A, CPNE6, CPOX, CTRB2, CYP4A11, CYTH1, DCAF8, FAM131B,
FBXO7, HADHA, HLA-DRA, HNRNPH2, HUS1, IGHM, IL16, IL17RC, IPO7, KCNK5, KDM4A, KIRREL1, KRT5, MAP4K5, MARS1, MTERF3, NPM1, NSUN5, PLEKHH3, PMVK, PNOC, PNP, PPP1R9A, PTMA, PTPN21,
RETSAT, SPINK2, TAFAZZIN, TANK, TG

Down-regulated or lower (79):
ACTG1 ADAM22 ADAM23 AGTR2 AKR1B1 ALG12 ALPK3 ALX3 AMACR AQP1 ARHGAP11A ASAP3 ATAD2 ATG3 ATP2A3 ATP2C1 ATP6V1D AURKA BHLHE40 BLVRB C2 CA4 CACNB1 CATSPERG CCR9
CCT3 CD7 CDC40 CDC42EP4 CDK1 CHMP6 CHPT1 CREB1 CTBP2 DKK3 DYRK1B EHMT1 EMSY EPHA3 FAM149B1 FAM153A FAM50A FBXO11 FCGR2C FGF5 FOXN3 GAPDH GPD2 GTF3C2 HCN2
HDAC6 HFE HLA-DMA HNRNPAB HTR5A IPO13 JADE2 KDM3A LINC01565 MACROH2A1 MARCKS NR2E3 NRIP2 NRIP3 OGFRL1 PGRMC1 POLR1HASP PRPF18 RBM6 SH3BP5 SMNDC1 TSPAN3 ZNRF4 ZP2 ZRSR2
ZSCAN12 ZSCAN16 ZYX ZZEF1
